BD-33-HT38_0.01uM
Homo sapiens, Harmonizome dataset NIBR DRUG-seq U2OS MoA Box Gene Expression Profiles

Dose=0.01uM, Epacadostat, Highly Potent and Selective Indoleamine-2,3-dioxygenase 1 (IDO1) Inhibitor for Immunooncolog;Epacadostat is an investigational cancer drug.[1] Epacadostat is an inhibitor of indoleamine 2,3-dioxygenase-1) (IDO1).[1][2] targeting IDO1 (Novartis, 135564890)

Link: https://pubchem.ncbi.nlm.nih.gov/compound/135564890
Set type: drug perturbation
Association: gene-drug perturbation associations by differential expression of gene following drug perturbation
Measurement: gene expression by RNA-seq

Increased expression (185):
S100A6, RPL35, LGALS1, FAU, RPS19, RPL36, RPLP2, RPS3, S100A2, TMEM258, RPS15, RPS10, RPL30, RPS16, RPL28, COX8A, RPL18A, PSMB6, NDUFA11, ELOB, UQCR11, COX5B, UXT, UBC, NME1-NME2,
NDUFB9, C19orf33, ZNF90, RPS5, NDUFA13, COX6A1, NDUFB7, RPL18, RPS9, RPL13A, GSTP1, SIVA1, C12orf57, MRPL41, COX6B1, RPL8, BOLA2B, CHCHD5, MZT2B, CENPX, NDUFA2, DPM3, NENF, MRPL52, NDUFB11,
COX7A2, RPS18, NDUFAF8, DDTL, YIF1A, RPS26, GUK1, TIMM13, UPP1, SSR4, SELENOW, NDUFA3, SERF2, SSNA1, BLOC1S1, MTLN, FES, BLVRB, MRPL13, UBA52, LAMTOR4, PHPT1, PFDN5, CISD3, TFDP1,
GPX4, NDUFS7, FTL, RNF181, OAZ1, LAGE3, RPL15, ZNF593, ECI1, RPL10A, GPX1, S100A9, EIF3K, ZNRD2, TMEM219, UQCC2, RPL37A, MZT2A, NME1, NNMT, NAA38, UBB, MRPL14, TSTD1, RNASEH2C,
NDUFS6, RPS27, POLR2I, CCDC142, SELENOM, RPL34, ATOX1, SMDT1, TIMM17B, ZNF749, METTL26, TIMP1, NDUFB8, RPP21, POLR2L, CCDC167, RPS7, NDUFA7, LSM7, C19orf53, ETFB, MAD2L2, BCL7C, SNU13, LAMTOR1,
SNRPD2, EIF4EBP1, CHCHD2, PSMB3, MRPS34, RPS28, RPSA, HCFC1R1, NDUFS8, NBEAL1, ATP5MF, TMEM205, ZNHIT1, TMEM9, POLR2J, PITX1, POLR2E, TIMM10, CENPM, EDF1, SELENOH, TOMM5, NDUFB2, ANAPC11, FIS1,
PRDX5, CUTA, COX4I1, MCRIP1, DGCR6L, JPT1, FBXW5, SCAND1, MICALL1, NDUFA9, MYDGF, UQCR10, RPL29, BAX, MIEN1, PNO1, SERTAD1, RPS11, UQCC3, S100A11, GADD45GIP1, CORO7-PAM16, TNFRSF12A, MICOS13, HMGA1,
NHP2, RPL12, RABAC1, MEA1, SNRPB, AURKAIP1, CD63, NDUFC2, MRPL12, C1orf122

Decreased expression (34):
NFKBIA RXYLT1 RPL11 LRRC37B RBPJ RPS14 TARDBP ZSCAN29 RNF11 SF3B6 WTAP SAV1 TOR1B ALDH9A1 BRF2 STYXL1 INTS4 IFNGR1 CERS6 LDHB NMRK1 GFM2 PPDPF RCN1 FRMD5
ERGIC2 CMTM3 DAND5 KIF5B UBAP2 GOLGA4 SRSF2 NDN LTV1
